Organism: Mus musculus
Source: Enrichr library RummaGEO DrugPerturbations 2025
Set type: genes differentially expressed after treatment with a drug or compound
Resource: https://rummageo.com/

Up-regulated or higher (26):
- Rims1 (regulating synaptic membrane exocytosis 1)
- Epas1 (endothelial PAS domain protein 1)
- Igfbp3 (insulin-like growth factor binding protein 3)
- Egln3 (egl-9 family hypoxia-inducible factor 3)
- Sergef (secretion regulating guanine nucleotide exchange factor)
- Crim1 (cysteine rich transmembrane BMP regulator 1)
- Duox2 (dual oxidase 2)
- Ppp1r9b (protein phosphatase 1, regulatory subunit 9B)
- Bcam (basal cell adhesion molecule)
- Pou3f1 (POU domain, class 3, transcription factor 1)
- Sema3g (sema domain, immunoglobulin domain (Ig), short basic domain, secreted, (semaphorin) 3G)
- Klhl30 (kelch-like 30)
- Ssu2 (ssu-2 homolog)
- Prr36 (proline rich 36)
- Notch3 (notch 3)
- Cyp26b1 (cytochrome P450, family 26, subfamily b, polypeptide 1)
- Timp3 (tissue inhibitor of metalloproteinase 3)
- Synpo2l (synaptopodin 2-like)
- Tie1 (tyrosine kinase with immunoglobulin-like and EGF-like domains 1)
- Psma1 (proteasome subunit alpha 1)
- 2900026A02Rik (RIKEN cDNA 2900026A02 gene)
- Xirp1 (xin actin-binding repeat containing 1)
- S1pr1 (sphingosine-1-phosphate receptor 1)
- Stat1 (signal transducer and activator of transcription 1)
- Rgs4 (regulator of G-protein signaling 4)
- Nkx2-3 (NK2 homeobox 3)

Down-regulated or lower (75):
Sass6, Gja4, Pla2g1b, Pgc, Kcnh6, Spsb4, Nudt14, Dnajb1, Col1a1, Myo5c, Ccp110, Bbln, Pltp, Dnmt3l, Kcnk16, Svep1, Dpep1, Unc13c, Flrt2, Hmgb3, Anks1b, Syce2, Aldh1l1, Vegfa, Spp1,
Prelid3b, Rspo4, Edn3, Gast, Trpc4, Trank1, Reln, Slc18a2, Gpr21, C1galt1c1, Uba2, Ppfia2, Wnt4, Senp8, Lum, Tmem119, Dnaaf10, Mppe1, Podnl1, Htr2b, Pnliprp1, Bmp6, Dcn, Med19, Tnk1,
Clps, Tmed6, Cimap1c, Fras1, Mis12, Trim50, Slc16a12, Col5a1, Emid1, Usp46, Mycn, Pacsin3, Kctd8, Cyp2s1, Wnt5a, ZNF454, Adamts18, Ldhd, Pdia2, Lrrc55, Trim17, Atp8a2, Sst, Ccdc18, Grin1

Set: GSE136653,GSE136660 1 V 0 INTERFERON GAMMA MOUSE
Study: GSE136653, GSE136660
